GPR151 knockdown 96h HT29
Homo sapiens, Enrichr library L1000 Kinase and GPCR Perturbations

Set type: genes differentially expressed after knockdown, knockout, mutation or overexpression of the named gene
Resource: https://clue.io/

Up-regulated or higher (300):
ZBTB17, NACA, RASAL1, WDR77, MLLT10, EXTL2, ERH, CD69, CYTH3, NUBP2, SUCLG1, KCNA4, CXXC1, CBLN1, CA5A, RRN3P1, NOCT, UBTF, LOC100131510, ARHGAP1, MYO5A, CCT8L2, DMWD, MED16, KIFC3,
APOL2, REPS2, LAMTOR2, ZMYM4, PJA1, ZNF692, COBLL1, MATN1, MC5R, TSEN2, PPM1E, S1PR2, HCG4B, ME2, KCNA5, KIR2DL2, AGFG2, KRT33B, MKKS, DYNC1LI2, ST6GALNAC2, BIN3-IT1, SLC26A1, TAP2, THNSL1,
POLL, TUBA8, HTR6, HTT, TOMM34, PRMT2, ZNF197, ARFGEF2, PLEKHF2, LYPLA2, TPSG1, DYRK1B, DPF3, SYNJ2, EXOSC2, SYF2, LETM1, ARHGAP33, TMPO, NOS1, TARS1, PNPLA2, RBM23, STOML1, LONP1,
DDX49, DNAH2, DSE, MTHFD2, ZNF345, SCFD1, ZSWIM8, PARVB, PSMB10, HRH2, SH3TC2, MKRN3, PLAAT2, MMP24, LSM14B, CCDC9, ZNF750, PNO1, FKBP8, FZD4, MTREX, AHCYL1, COMMD9, CST8, RNPS1,
GOLGA8A, KATNIP, AKAP3, FAN1, MARCHF5, OSBPL2, GPATCH4, RPRD2, KCNJ12, GRAP2, LIPF, USO1, FOXRED2, TRIM33, TKT, RNASEH1, ZCWPW1, SMA4, SUZ12P1, BRF1, KCND3, PKDREJ, GFOD1, USP33, SLC9A7,
MARK4, IL1RN, VPS53, LMBR1L, WFDC1, THEM6, ATP5ME, FHL5, VARS1, MBD2, SNRNP35, FRMD8, OCLM, PABPC3, APBB1, FKRP, RBPJ, PRKY, VAPA, PACC1, OR7E36P, LOC100507619, MECOM, CPA2, NFIX,
ZSWIM1, PPDPF, CSTB, USP22, SGTA, ABCB4, RGS12, LOC441204, GRN, KCNH2, PLCD1, TRAPPC2L, SNRNP40, POFUT2, LIMK1, SIM2, NECAB3, TTR, RTF2, IL3RA, TAF7L, PLCB1, MBOAT7, MEP1B, GTF2F1,
DCAF16, SERPINB8, RIOK3, RAB2A, FLNB, ZNHIT1, RAP1GAP, CD59, ABHD18, KIF3C, DMAC2, PPAN, MVP, IDH3G, CDK10, TBX6, ANKRD26, KLRC3, CSTF2, HIF3A, SDAD1, DBNDD1, IFIT1, GEMIN4, ARNT,
RPL18, E2F5, MANBA, PAPSS1, CNOT3, FLJ11710, SUPT5H, NYNRIN, CBL, IVL, SEC16A, FCER1A, TRIOBP, SNRPC, TCTN1, C1orf116, JUN, PDCD5, AMELY, VRK3, NT5M, ADAM30, RPL7A, MAL, DAXX,
SUSD5, INPP4A, WFDC2, TXNL4A, KIAA0509, ELL, PUS7, PIAS1, MYBBP1A, HPSE, REG1CP, TRANK1, CPSF4, MAX, HSPA1L, RGSL1, SNED1, RACK1, LIPE, VPS16, TRAPPC6A, SSX1, KCTD7, NENF, PARP3,
TXNRD2, TRMU, NRBP1, ZZZ3, ZNF222, MRPL28, RIOX2, DRICH1, SSTR1, IGLV4-60, RPL13, TRIM17, AAK1, COQ4, PPY2P, PRKN, KLRK1, GTF2H2B, TTC17, UPK1A, ETV2, NDST4, PIGQ, SMIM7, PCDH7,
PHAF1, ABCF2, DIAPH2-AS1, GPT, LAMTOR3, SETDB1, ST3GAL5, PCDHB12, ACTMAP, PDCD6, UBC, GATAD1, TRAF3IP3, STAT1, ZNF710, SLC25A30, NFATC3, TAAR5, TP53BP1, SMO, RNF17, ZNF205-AS1, HLA-DOB, SCAND2P, BRCA1

Down-regulated or lower (299):
ATAD5, CD5L, F2RL1, H4C6, TNFRSF25, FGF20, BLZF1, NR2C1, MUC13, GLP2R, SLC19A3, POM121L2, SARS2, SLC6A2, PGK1, NBN, HSD11B2, TRIM14, DNAJC8, GABRA2, GNAS, NUDT9, BCS1L, CUL4B, PDAP1,
TRA2B, PGAP3, BUB1, ATP2B3, SUCO, SEZ6L2, MMP16, MORF4L2, TMEM183A, IQCC, FJX1, H2BC4, RPS10, DMD, FIP1L1, PDPN, NOP14-AS1, FOXD3, VANGL1, PIH1D1, NR2C2, DERA, PSMA2, NR1I3, DCUN1D4,
SCN9A, UBXN4, RANBP2, RPS20, C1orf50, SMPDL3B, C6orf62, H3C8, PRORP, ACAP2, LMF1, GLO1, EFCAB14, HTR7, LOC100287483, MRE11, PTTG2, DEPP1, PDCD1, ITGB4, GMPS, TYRO3, DLGAP1, SPATA6L, PIN4,
AIP, PDZD7, NFKB1, RSU1, ASB4, ZNF142, SMAD5-AS1, DCTN4, PAFAH1B1, GSC2, HES2, WASHC3, ALKBH1, DSPP, MDM2, GRIK1, PAEP, STEEP1, UBE2A, NDUFB2, TERF2, IGHV5-78, SNTB2, ST8SIA3, GABRG3,
MTHFD1, NDUFB7, RPL32, IFT81, MLX, WAC, ABCG2, CIITA, CYP20A1, PRKAG2, MED4, METTL4, KRT36, MATR3, IL12B, AREL1, JMJD6, FAM168A, TTN, FSCN2, BTD, ST3GAL6, TPRA1, IFNA1, GAD2,
MYO16, RIPK2, NABP1, PXN, LFNG, SRD5A3, MRPS7, BAG3, PIN1P1, TUBGCP3, KCNH1, CLCN1, BORCS8, MOSPD3, FOXP3, ADGB, TMT1A, RAX, GIPR, LOC57399, GAR1, H2BC3, OR3A2, SLC5A5, SKA1,
CFL1, NOP16, MYL2, PPT1, ARHGEF28, E2F8, COL19A1, PTPN1, IL5, APOBEC3F, ZNF174, CETN2, TOP3A, CENPC, SSTR5, SUMO1, FBXO9, ATP2A1, KCNK7, MRPL41, H4C7, CFAP70, GPR31, KAT8, SNHG20,
FETUB, PCCA, PLPP3, AP2B1, SLC18A1, EPM2A, CFAP298, S100A13, H2BC13, SLC22A4, ZNF606, MED17, NSD1, ZNF202, ADIPOR2, GSTCD, SETD3, PLPPR4, PCYT1B, ZNF813, BTBD18, SLFN12, ACSL6, VCX2, LECT2,
PCP4, TM2D3, DIS3, TKTL1, MTERF1, FLJ20712, MIA2, SOX1, DNAJC13, HIGD1A, PLXNA1, GPR6, NTN3, USP12, HACD3, PSMB6, CTSK, CSTF2T, USP39, LOC100507009, PLEKHS1, RCHY1, PCDHB17P, CUL2, ELOA2,
PRKAA2, HPSE2, FRY, MTMR7, PTGDR, FAM124B, IL23A, LLPH, CCAR2, AZGP1P1, ORC5, ZBTB43, SEC14L4, SCN1A, SLC7A1, EPB42, TEAD4, CNOT2, NPAS1, SIGLEC9, TAF11, CTRB2, GPR68, FDXR, NRXN1,
ZNF442, ACTR1B, HMGN2, CRYGB, TRIM15, CENPO, TBCE, ANKRD1, RAB7A, PEX14, ACYP1, TMCO1, CYP2B6, H2BC14, HIVEP1, SLC35F2, LBX1, ZNF184, PRDM5, CRH, MAP7D3, SELENOT, NECTIN3, ANKS1B, RAP2C,
CTAGE11P, P2RY6, MYL12B, GPR135, JPH2, FGF22, ZPR1P1, NUP50, PRDM16, GPR107, PYHIN1, GRIN2D, ADGRG6, ABI2, DBI, LPAL2, CYP2U1, EIF5, SUOX, ZNF771, SAP130, FOXB1, RUNX2, POLR3E
